# acrylamide

Organism: Homo sapiens
Source: Harmonizome dataset LINCS L1000 CMAP Chemical Perturbation Consensus Signatures
Set type: small molecule perturbation
Association: gene-small molecule associations by differential expression of gene following small molecule perturbation
Measurement: gene expression by L1000 assay

A member of the class of acrylamides that results from the formal condensation of acrylic acid with ammonia. (Chemical Entities of Biological Interest Ontology, CHEBI_28619)

Increased expression (1):
- WASHC4 (WASH complex subunit 4)

Decreased expression (2):
MAMLD1, HS2ST1
